Set: GSE140607 3 V 6 PIOGLITAZONE MOUSE
Species: Mus musculus
Database: Enrichr library RummaGEO DrugPerturbations 2025
Study: GSE140607
Set type: genes differentially expressed after treatment with a drug or compound
Resource: https://rummageo.com/

Up-regulated or higher (1160):
Gkap1, Clcc1, Clic1, Gtf3c3, Prpf39, Wdr35, Capza1, Trip12, Cdk7, Ktn1, Ccdc88b, Erap1, Rnase4, Zfp280c, Fam204a, Ascc3, Marchf1, Cr1l, Tarbp1, Ank3, Cdkn2aip, Ccpg1, Bzw1, Gng12, Upp2,
Rhoa, Mnat1, Ehd3, Atp11b, Lztfl1, Cnot11, Rnf213, Tyw5, Mapk1, Smim15, Avl9, Zfp367, Pcnp, Hook1, Cct6a, Pkn1, Dnajc2, Rock1, Btg3, Zfp182, Cpsf2, Scarb2, Dmxl1, Ugp2, Hecw2,
Sacm1l, Fam91a1, Iws1, Azin1, Pkn2, Pnpt1, Bclaf3, Zbtb41, Atp8b1, Pank3, Hook3, Nsd2, Rlim, Rabgap1l, Iyd, Capza2, Magi3, Crk, Psma4, Zmym2, Mtmr2, Tmem167, Mzt1, Zranb2, Col13a1,
Blvra, Cops3, Sqle, Ppp4r3a, Phf3, Ahnak, H3-3A, Pkd2, Ostm1, Tmsb10, Snap23, Tcaim, Daam1, Cav2, Cul3, Elmod2, Brox, Rwdd1, Tmed7, Trpm7, Add3, Snw1, Mrpl32, Itgb1, Phospho2,
Myo6, Kbtbd2, Rbm25, Isca2, Smarcad1, Rnf128, Cltc, Tmeff2, Ddx46, Cenpq, Polr1d, Vps4b, Tasor, Ttc14, Rps7, WASHC2C, Tm9sf3, Ranbp2, Mib1, Paip1, Alg10, Cdkal1, Epb41l5, Srp72, Chuk,
Ppp1r15b, Dnajc10, F9, Avpr1a, Cnot7, Chmp2b, Rapgef5, Arhgap42, Zdhhc21, Lmo7, Zbtb33, Ints8, Arl1, Dse, Pet117, Armcx3, Cyp20a1, Rnf20, Mpdz, Bivm, Sub1, Ptprc, KIAA1143, Asah1, Npm1,
Crybg3, Hnrnpf, Canx, Man1a, Uba2, Tmem167b, Myh10, Blmh, Ctcf, Ccdc174, Igip, Jade3, Scaper, Atad2, Hnrnpa2b1, Gdi2, Dnajc13, Mef2a, Ergic2, Sumo2, Zhx1, Memo1, Atp2b1, Rock2, Sec62,
Scaf11, ZNF292, Esco1, Prex2, Lnpep, Klhl28, Rnft1, Eif3a, Ccnt2, Zfp326, Zdhhc20, Bend7, Ube2g1, Mfsd1, Rngtt, Brcc3, Ints12, Cyp7b1, Actr3, Abce1, Cab39l, Dhx15, Myo1b, Kdr, Rpe,
Spred1, Zfp62, Rmdn1, Slmap, Csnk1a1, Fmr1, Fnbp1l, Map4k5, Snrnp27, Nol7, Fbxo9, Lpp, Rpgr, Hnrnph1, Eif3e, Eif2ak2, Naa30, Lrrcc1, Mapk8, Ddx3x, Ggh, Mrpl11, Dip2c, Rpf1, Fgd4,
Dnajb11, Nipbl, Tdrd3, Dnajc3, Plaa, Usp9x, Cfi, Rpgrip1l, Rbbp4, Ston1, Ccdc184, U2surp, Dcun1d5, Cfl2, Npffr1, Tbc1d12, Urad, N4bp2, CES3, Dnajb4, Rfx3, Mdm4, Nbeal1, Papolg, Asdurf,
Cbx3, Cpap, Strn, Bmp5, Cmtm6, Mapre1, Spopl, Msmo1, Tmx3, Bbx, Ube4a, Mob1b, Vcpip1, Prpf40a, Golga7, Gpr155, Vamp4, Tmem123, Dnttip2, Zc3hav1, Parp9, Ddx52, Kpna1, Serpine2, Rasgrp3,
Arhgap18, Tcaf1, Lactb2, Xiap, Tlk1, Nr2c1, Stard4, Usp16, Lmbr1, Sash1, Wdr33, Cnot6, Cdkl2, Lypla1, Pcmt1, Cast, Trappc8, Zbtb6, Pi4k2b, Phf6, Ptpn3, Hnrnpr, Med7, Myo9a, Nsmce3,
Atxn3, Xkr9, Slc71a2, Bmpr2, Srsf10, Zfp148, Cggbp1, Fga, Jpt2, Parg, Txndc15, Brix1, Hmgb1, Itga8, Heatr3, Pitpnb, Emc2, Nostrin, Baat, Selenof, Pnisr, Atp5mj, Hmgn2, Fundc2, S100pbp,
Seh1l, Mtrex, Snx25, Manea, Ly75, Rpl22l1, Acap2, Nrn1, Rbm6, Serp1, Erbin, Slc25a13, Mysm1, Pggt1b, Pola1, Fubp1, Kmt5b, Utrn, Vbp1, Mphosph8, Parp14, Fam161a, Nkap, Tek, Tlr7,
Scoc, Atg5, Crbn, Zfp654, Matr3, Nsdhl, Vps13c, Oard1, Copb1, Bnip3l, Msi2, Arl5b, Sppl2a, Carnmt1, Dnaja4, Suco, Suz12, Wwc2, Kin, Klkb1, Dst, Ppp2r5e, Cyp51, Lrrk2, Tmem41b,
Kdm5b, Tfb2m, Mctp2, Epb41l2, Pik3c2a, Homer1, Csgalnact2, Ankrd13c, Apc, Zfp91, Stt3a, Hpf1, Ppip5k2, Chtop, Pdcd4, Sri, Irx1, Tm9sf2, Ube3a, Usp1, Vps37a, Taok1, Rnf115, Akap9, Cyp4v3,
Sdc2, Crebzf, Hspa13, Rpl5, Smc1a, Luc7l3, Rpl4, Fgg, Rbm39, Fastkd2, Esyt2, Appl1, Hif1a, C8b, Ireb2, Rad21, Tmem170b, Nsa2, Rapgef6, Ppid, Mmut, Zbtb26, Lama3, Ahctf1, Pcmtd1,
Cd2ap, Eed, Abi1, Cd84, Tnks2, Acbd5, Rab3gap1, Dld, Scyl3, Gcc2, Lmbrd2, Cwc22, Top2b, Far1, Trip4, Trmt6, Rsf1, Bpnt2, Shld2, Vps26a, Rasa1, Snx13, C1d, Arglu1, Mtpn,
Abcb11, Sec24a, Plg, Il1rap, Arhgap12, Arl14ep, Erg28, Rpap3, Tex30, Il13ra1, Usp24, Hddc3, Pyroxd1, Mindy3, Metap2, Cep15, Hs2st1, Ralgapa1, Plekhg1, Rabep1, Rbis, Tmed2, Rabgap1, C6, Dhx9,
Marchf7, Pard3, Ngrn, Galnt7, Dnajc1, Bclaf1, Akap11, Ppfibp1, Apex1, Slf2, Lrpprc, Smc3, Ddx42, Pds5a, Ikzf5, Polb, Vcf2, Bcap29, Nox4, Clip2, Yme1l1, Rapgef4, Apcs, Ggps1, Shprh,
Ptpn2, Htatsf1, Zmat2, Ankrd33b, Mfn1, Ncoa4, Armcx5, Dsg2, Hnrnpk, Relch, Ptcd3, Dpm1, Adgrl4, Ndufaf4, Cct8, Tgs1, Dennd10, Nbn, Zyg11b, Exosc9, Irf5, Rlf, Cbfb, Dennd5b, Rps25,
Gabpa, Ppp1cb, Washc4, Tmpo, Lpgat1, Dr1, Scamp1, Nucks1, Mrpl3, Zfand4, Abcb7, Sec63, Ppp1r12a, Ghrl, Ckap5, Tardbp, Lrrfip1, Cep120, Triap1, Dync1li2, Kng1, Inpp5f, Acsl3, Eif5, Nxt2,
Zfp281, Ciao2a, Gabpb1, Atl3, Aadac, Rfc1, ZNF597, Smarca5, Dpy19l4, Mios, Ufm1, Cdc37l1, ZNF397, Ralgapb, Psip1, Chac2, Gck, Oxr1, Ccdc186, Dhx36, Ppat, Cdkl5, Gtpbp10, Arhgap26, Rbm27,
Ppig, Crnkl1, Zfc3h1, Aff4, Cul2, Cyp7a1, Pgap1, Mtf2, Nae1, Lims1, Rsbn1l, Calcrl, Mterf3, Plxnc1, Hnrnph2, Larp4, Taf1, Ets1, Psd3, Tspyl4, Cd55, Gimap8, Acadsb, Scrn3, Sumo1,
Nit2, Apoo, Tigd2, Rbm41, Man2a1, Phtf2, Ywhaq, Hcrtr2, Commd3, Crip2, Srfbp1, Cops2, Lifr, Purb, Srsf3, Ythdc2, Mob1a, Kif26b, Naa15, Rnf138, Mtm1, Meiob, Bdp1, ZNF644, Srpk2,
Phf20l1, Gcfc2, Hgf, Gtf2a2, Camsap2, Pten, C1galt1, Khdrbs1, Rp2, Eif2a, Odf2l, Tmsb4x, Nipa2, Dek, Ctbs, Stag2, Cdc42, Ccdc122, Zrsr2, Adam23, Kdm7a, Rpf2, Cd53, Kat2b, Nudt7,
Cebpz, Psme4, Fcho2, Fbxo30, Hacd4, Cul1, Fer, Gramd1c, Gimap4, Tor1aip2, Mrps31, Slc38a4, Casp3, Hsd17b7, Eri1, Ube2b, Srbd1, Upf3b, Stmn1, Jak2, Mbtd1, Mbd2, Bud31, Mrpl47, Znrf2,
Fsaf1, Rps3a1, Sh3d19, Sdcbp, Atp6ap2, Cse1l, Sf3b2, Msrb3, Ube2w, Gtf2e2, Ccdc59, Golgb1, Ccdc88a, Ddx6, Arln, Dnajc14, Idi1, Selenok, Sepsecs, Jaml, Ap5m1, Derl2, Wdr36, Fgl2, Cox11,
Nasp, Nup155, Cp, Zfp24, Eif1ax, Nr5a2, Ttc33, Lbr, Tspan12, Apobec1, Kdm4c, Serbp1, Ddx21, Synj1, Eif5b, Cep57, Ipo7, Elf1, Kif5b, Usp6nl, Ogfr, Rc3h2, Cnot6l, Cct4, Arl5a,
Ppp4r2, Cebpg, Ppdpf, Fnip1, Sf3b1, Pdcd10, Gca, Ube2i, Pum2, Npat, Fam135a, Ubxn7, Srek1, Lcorl, Rab5a, Wdr37, Dnajc21, Scai, Lgr4, Frg1, Atrx, Tmem168, Krr1, Chd1, Mrc1,
Casp8ap2, Nmd3, Rev3l, Eea1, Rsbn1, Dop1a, Rps27l, Gpalpp1, Arhgap5, Cetn3, Reps2, Sh3bgrl, Sarnp, Spink5, Syncrip, Nkapd1, Rbm45, Krcc1, Hdgfl3, Rdh11, Zfand5, Braf, Xpo1, Yipf6, Slc35a3,
Cadps2, Ifih1, Carmil1, Thoc2, Samtor, Atp13a3, Tbata, Atad2b, Prdx4, Exoc5, Thrap3, Xrn1, Tfpi, Rnf2, Usp45, Pdilt, Tmem71, Man1a2, Nedd1, Gnai3, Nr3c1, Plpp1, Rsrc2, Ppp3r1, Calb1,
Snx2, Pno1, Cdk19, Epb41, Zfp638, Lcor, Gapvd1, Itgav, Nt5dc1, Slc35f5, Usp12, Mpv17l, Ssb, Cdc50a, Pcgf5, Alcam, Mphosph10, Snrpb2, Cxadr, Yes1, Calu, Hnrnpc, Sema3d, Map3k2, Apob,
Ttc39b, Usp25, Pcmtd2, Cep43, Tut7, Adam10, Cul5, Luc7l2, Camk1d, Rlig1, Usp34, Zfp445, Tmod3, Atad1, Hmgcs1, Slc4a7, Cdc73, Ttc32, Ube2v2, Ctsl, Kdm5a, Uhmk1, Msr1, Wdfy1, Zfp280d,
Rnf13, Prpf38a, H1f0, Mitd1, Morf4l2, Vps50, Dmxl2, Pikfyve, Ptprb, Mrpl40, Spast, Erp44, Rnmt, Cyld, Ptpn4, Bmp2, Slc10a5, Setd3, Dcun1d1, Pros1, Tmx1, Hmgcr, Wapl, Slc7a2, Zfx,
Slc30a1, Herc6, Sfmbt1, Stk4, Mcts1, Brd7, Usp8, Pck1, Septin7, Crem, Ndfip1, Scpep1, Eid1, Slc16a10, Slk, Cwf19l2, Tpp2, Eprs1, Slc40a1, Ube2q2, Pla2g7, Trnt1, Stk17b, Vapa, Lrrc8c,
Cyp2r1, Cetn2, Pbrm1, Sclt1, Tcea1, Gspt1, Tmem47, Ttc39c, Echdc1, Actr2, Smc4, Jak1, Samd9l, Atm, Skap2, Sanbr, Cald1, Acvr2a, Polr2b, Wrn, Ccdc50, Eeig2, Yipf4, Dnm1l, Prpf38b,
Trappc11, Cep170, Tceal9, Pmepa1, Ppp4r3b, Bmi1, Acsl4, Rif1, Lyn, Agps, Pah, Necab1, Atp6v1g1, Ints6, Hpse, Rap1b, Cemip2, Cep83, Trip11, Etf1, Arfgef1, St13, YAE1, Psmc6, Nudt21,
Rb1cc1, G3bp2, Pdia3, Adgrf5, Ube2d3, Pals1, Kif21a, Mtdh, Vps13a, Ecpas, Ythdf3, Arfip1, Rsl1d1, Sar1a, Rsrc1, Herc4, Tshz2, Api5, Dipk1a, Atp11c, Rab18, Tmem68, Psmd6, Ica1, Vma21,
Vps54, Grb14, Gpkow, Rnf217, Azin2, Smc6, Macf1, Utp6, Mvk, Cfh, Sugt1, Sptssa, Adgrf1, Ift80, Itch, Cps1, Ifit2, Txndc9, Ell2, Dcp2, Fmn1, Appbp2, Ca8, Ramac, F2r,
Ccdc125, Slc25a15, Pafah1b1, Lman1, C8a, Ankle2, Srsf1, Itga1, Pds5b, Slc25a40, Gxylt1, Lysmd3, Armc1, Ociad2, Slc33a1, Setx, Smc5, Dspp, Dars1, Klhl9, Rap1a, Cep135, Tbc1d32, Lin7c, Ubxn2a,
Nek7, Guf1, Pnpla8, Srgn, Hdac1, Socs4, Galnt4, Prkdc, Gnpnat1, Ufl1, Serinc1, Rps6kb1, Shoc2, Ddr2, Itsn2, Prpf4b, Atp2c1, Mia2, Kiz, Mtpap, Dlg1, Orc4, Spag9, Sp3, Ddx5,
Txnl1, Smchd1, Osbpl8, Fyttd1, Msl3, Ppil4, Rpl35, Msantd4, Abcb10, Gpbp1, Ubr1, Arap2, Eif2s1, Ltn1, Senp6, Fam76b, Arb2a, Rpl9, Trim23, Stxbp3, Cybb, Ptbp3, Xrn2, Mtif2, Cdk17,
Dennd4c, Rap2c, Ebna1bp2, Trappc13, Hltf, Slc72a1, Emc7, Ccdc47, Arid4b, Ppp1r2, Snx5, Chd6, Ppp3ca, Ddx10, Stat1, Septin2, Uba3, Ap1s2, Prkaa1, Hnrnpll, Tbc1d8b, Naa50, Ppp3cb, Impa1, Smndc1,
Cpne3, Tgfbr1, St7l, G2e3, Stam2, Gmps, Thoc1, Tc2n, Mrps18c, Rdx, Kras, Arcn1, Fam199x, Dnajb6, Usp33, Igf1, Hc, Rps8, Marcks, Vps35, Zfp800, Larp7, Rtp4, Micu3, Rhot1,
Tasor2, Togaram1, Ferry3, Lnpk, Upf2, Brwd3, Chm, Scfd1, Rnpc3, Tank, Cox20, Hspa4, Rheb, Svip, Evi5, Cacul1, Colec10, Xrcc5, Mrpl50, Ctdspl2, Tmf1, Ccnc, Mier1, Fdps, F8,
Hnrnpu, Wbp4, Fxr1, Rpl29, Cul4b, Abi3bp, Eps15, Ap4e1, Hspd1, Nek1

Down-regulated or lower (696):
Fyb1, Ercc2, pc, Clpp, Vnn1, Pgls, Lemd2, Slc38a12, Cyc1, Mgst3, Cgref1, Calm3, Slc25a10, Atxn2, Bcar1, Adcy6, Map1lc3a, Trak1, Atp9a, Ankrd13b, Slc39a3, Klhdc3, Bop1, Fitm2, Elane,
Yipf3, Mif4gd, Dmwd, Napepld, B4galnt1, Xab2, Cdk18, Tmem11, Serpinf1, Fbxl18, Crtc1, Thoc5, Mnt, Muc6, Usf2, Ppp1r16a, Abcb9, Slc52a2, Alg10, Mcrip2, Iqsec2, Akap1, Pgap6, G6pc3, Lrp10,
Plod1, Btbd2, Nacc1, Fitm1, Slc25a37, Cenpv, Gaa, Htra3, Akt1s1, Mab21l3, Apba3, Lrrc47, Iffo2, Gtpbp2, Srprb, Pitpnm1, Slc6a9, Cox10, Ap1m1, Tmem94, Tmem238, Serpina6, Cd151, Trim28, Arf3,
Mllt1, Gcgr, Pcnx3, Med9, Xpo6, Eri3, Uck1, Rgma, Nucb1, Atp10b, Fat3, Neurl4, Wdr18, Rps27a, Ggt6, Cptp, Smg5, Cacng7, Ndufa12, Grik5, Lamp1, Scamp4, Gtpbp6, Arl2, Pctp,
Atp5mg, Cacna1e, Cnnm1, Plin2, Tnr, Slc38a7, Grk2, Blcap, Mfn2, Mpdu1, Abhd6, Rbm38, Stk40, Fastk, Slc16a13, Lzts2, Sgta, Cope, Ctsb, Gna11, Trappc9, Mavs, Nprl3, Atp5mc1, Flrt1,
Atg9a, Naa80, Ndufs7, Mtch1, Psap, Gstt1, Galnt16, Lrfn3, Oplah, Rhbdf2, Zfp703, Armc5, Cops7a, Med15, Tmem219, Syngr2, Slc67a1, Cebpb, Jmjd8, Slc25a1, Fam89b, Cln3, Srm, Zfpl1, Plin5, Atg7,
Gpr137, Plbd2, Rnpepl1, Natd1, Uckl1, Ucp3, Elp6, Fxyd1, Xrcc3, Tmem176b, Ankrd22, Ntan1, Clptm1, Hgfac, Mdh2, Slc18a1, Tle3, Gatd1, Slc68a1, Txn2, Ntrk1, Cidec, Hgs, Aldoa, Mlf2,
Bmp7, Galnt2, Lims2, Retsat, Suox, Nisch, Nudt8, Rnf187, B3gnt8, Ptprcap, Zswim8, Ctse, Gins2, U2af2, Pnkd, Phospho1, Tmprss6, Man2c1, Zfp574, Tead3, Bpifc, Emc6, Slc35f3, Fth1, E4f1,
Vegfb, Vsnl1, Tesk1, Fbxw5, Cstf1, Nagpa, Ankrd34c, Adrm1, Tbl3, Dusp28, Tmem248, Chchd6, Tomm40, Rara, Arhgef9, Slc66a1, Pias4, Rps6kb2, Tmem150a, Zdhhc12, Mlycd, Tmprss7, Kmt2d, Rhbdf1, Ctnnd2,
Lgals1, Slc39a5, Fhip2b, S100a1, Serinc2, Kbtbd11, Lipe, C2cd2l, Pelo, Nectin2, Oaf, Zfp423, Cdc34, Nfic, Peds1, Imp3, Dcaf4, Cntnap1, Gjb1, Fam234a, Ccnd3, Fstl5, Zc3h3, Aph1a, Lrfn5,
Nt5e, Polr3h, Golm2, Exosc4, Abcc3, Cox14, Trim3, Tmem250, Sh2b1, Acot7, Ehmt2, Atn1, Npnt, Llgl1, Casz1, Txnrd2, Smcp, Tmem147, Lman2, P2ry2, Cpn1, Bicra, Gabarap, Mif, Creld1,
Pgghg, Fbxw8, Tmc6, Zbtb7b, KIAA0930, Lmf1, Emc10, Gpat3, Ten1, Dvl3, Mgrn1, Ilrun, Pnldc1, Tubb4b, Rcan2, Fzr1, Gal3st1, Mroh1, Pcsk4, Tysnd1, Rfng, Zdhhc8, Slc35a4, Ap3s2, Alg3,
Rbpms2, Cenpx, Snrpa, Ints1, Rnf126, Wfs1, Hdac6, Amt, Mrpl4, Arel1, Snx3, Zbtb22, Chchd10, Scaf1, Tex264, Stx1b, Tdrp, Shmt2, Mospd3, Brd4, Pdk2, Idh2, Proz, Got2, Pla2g12a,
Iqsec1, P4ha3, Fam117a, Gprc5b, Bcl9l, Reep6, Ca3, Castor2, Cd81, Agt, Leng8, Sema5b, Dpagt1, Mtfr1l, Uqcr10, Trim8, Map3k11, Tmem39b, Fah, Pex11a, Arhgdia, Pitpnm2, Eci1, Zfp579, Mapre3,
Ranbp3, Gpr37, Crtc2, Gorasp2, Anapc11, Slc46a1, Phldb1, Camsap3, Sphk2, Gfus, Ephx1, Pycr3, Cebpa, Lgals4, Ptov1, Epn1, Mfsd12, Als2cl, Taf10, Cdk16, Tmem134, Ergic3, Rab1b, Zfp865, Zfp523,
Ube2e2, Cacfd1, Tmem120a, Tbc1d20, Acox2, Nacc2, Dennd1a, Srcap, Crat, Ube2v1, Gnb1, Rbpms, Bcan, Pex10, Mib2, 2510039O18Rik, Gdi1, Adra2a, Git1, Srf, Prrg2, Zmiz2, Tmem214, Cops3, Smg9,
Hpn, Rpl3, Dusp22, Rab40c, Tle5, Sh3bgrl2, Ube2o, Scarf1, Tlcd5, Pfkl, Pnpla6, Nfyc, Elovl1, Rhog, Pex19, Bsg, Sema4g, Zfp46, Rnf220, Slc25a39, Agpat1, Olig1, Capn1, Pomt1, Slc48a1,
Slc9b2, Cdc42ep1, Gna12, Mlst8, Wdr24, Gpat4, Rufy4, Atf5, Idh3g, Stat5a, Wbp1l, Pfn1, Cox6a1, Trpc7, Tor2a, Ahdc1, Tll1, Ppp2r1a, ZNF777, Slc27a1, Zfp90, Cfap251, Bud13, Bdh1, Mcoln1,
Slc6a16, Carm1, Krt23, Trabd, Atp5f1d, Mettl22, Wdtc1, Aatk, Bbln, Fkbp8, Tmem276, Orai1, Gatad2a, Maz, Duoxa1, Traf4, Smim24, Agap3, Tarbp2, Cdk9, Acsf3, Ncbp2as2, Dpm2, Ddx39b, Uqcrc1,
Fam222b, Zfp598, Isg20, Pnpla2, Dcbld2, Prr13, Cmip, Yif1a, Pabir1, Tbc1d13, Gsg1l, Mier2, Man1c1, Akr1a1, Chadl, Alad, Ccdc97, Mcat, Lrp5, Plin4, Map1s, Armc9, Tubb4a, Upp1, Upf1,
Pigt, Pigq, Grina, Slc12a7, Csk, Adora1, Tufm, Akr7a5, Vldlr, Hyal2, Kxd1, Agpat2, Med29, Vkorc1, Cfap144, Abhd17a, Osbpl3, Rbck1, Apcdd1, Mast2, Polrmt, Fcgrt, Gde1, Faah, Slc35f6,
Zfp335, Rpl18a, Usp50, Samd4b, Rpl41, Sardh, Tmem125, Dvl1, Sympk, Chad, Adgrg2, Mon1a, ZNF358, Zyx, Arsa, Tmem109, Nop9, Atp6v0c, Cox8a, Zfp628, Sertm1, Jup, Flot2, Cfap54, Fbxw9,
Bckdha, Ticam1, Esrp2, Cldn3, Gapdh, Slc15a4, Npepl1, Notch1, Zfp524, Elmod3, Pld3, Pgbd5, Slc16a5, Ncln, Cd36, Paqr7, Tmem201, Btd, Cdk2ap2, Clstn3, Chchd5, R3hdm2, Sco2, Plcxd1, Aldh4a1,
Galt, Tmem37, Slc25a22, Dusp23, Ndufb2, Gnb2, Supt3, Plekhb1, Shq1, Pla2g6, Mcrip1, Anxa2, Slc26a3, Ca2, Fbxw4, Capns1, B3gat3, Sdr39u1, Gnas, Ube2m, Sec31a, Paxip1, Dapk3, Ndufa11, Tpm2,
Hepacam2, Stxbp2, Tlr5, Tnfrsf18, Rplp1, Scrib, Rusc1, Dad1, Or5i1, Hnf1a, Iqsec3, Otub1, Dpm3, Nr1h2, Actb, Pcbp1, Slc22a15, Babam1, Wwox, Chga, Acaa1a, Tspan14, Hdac1, Dcxr, Hsd17b10,
Tmem98, Slc17a9, Laptm4b, Araf, Slc22a5, Trappc14, Smarcd1, Rplp0, Lcat, Ddah1, Wsb2, Zdhhc4, Pex14, Dglucy, Bscl2, Hsd17b6, Chst13, Tmem222, Galk1, Stard10, Atp6v1f, Cideb, Aifm2, Lrrc51, Atosb,
Dtnb, Tmem259, Hrg, Plppr3, Qtrt1, Snca, H6pd, Nprl2, Blvrb, Siah2, Cfl1, Med16, Ctsa, Gga1, Fpgs, Trex1, Gpaa1, Actn2, Dcst2, Mrgpre, Kif5a, Ipo8, Babam2, Chrna2, Pknox2,
Fam20a, Furin, Gpn2, Plekhh3, Yif1b, Pcbp2, Thra, Pex39, Ubtd1, Pmm1, Rab3a, Vps18, Rab11b, Dlec1, Cacna2d4, Surf4, Phc2, Endov, Amdhd2, Lamb3
